Organism: Homo sapiens
Source: BioGRID ORCS
Library: Avana (CRISPRn, knockout, Cas9)
Format: Pool, negative selection
Genes scored: 17670
Analysis: CERES
Hit criterion: Score.2 (FDR) < 0.05
Study: Meyers RM (2017), PMID 29083409

Hits (1802):
RAN VPS25 AIRIM POLR2L SARS1 PCNA PSMB3 PSMA6 TBC1D3C CDC45 COPB1 SNRNP200 POLR3A BUB3 MYC RPP21 KIF11 PHF5A EEF2 SS18L2 PSMA3 RUVBL1 TXNL4A SNRPA1 ESPL1
PSMA1 SNRPE RFC3 VCP DYNLRB1 RPL12 SNRPD1 CDC27 PSMD7 LSM2 POLR3H ATP6V1B2 POLR1C WEE1 RPL23 CCT3 DONSON SF3A1 DDX49 OSGEP CDC123 MAK16 RPS20 LUC7L3 GINS2
LRR1 RPL27 POLR2E FARSB COPG1 RACK1 PPWD1 SMU1 SNRPF HAUS1 CLTC YRDC TBC1D3H KPNB1 DNAJC9 TRMT112 POLR3B AARS1 TRIAP1 PSMA7 RBM22 RPL4 DNAJC17 UTP15 PAFAH1B1
CHAF1B CHMP6 RPS29 FAU RPS11 NCAPG POLR2B RPL9 RPL37 MASTL ETF1 BUD31 NACA RNGTT ANAPC11 COPB2 DHX37 CDK1 ELOB PSMD14 POLR2J NIP7 WDR82 CLNS1A EXOSC8
RPL11 XRCC6 PSMB4 NEDD1 WDR18 GUK1 COPS6 SRSF2 ATP1A1 SF3B5 POLR2I PRPF8 TIMELESS CDC16 CDCA8 PRPF19 EIF2S1 YARS1 ZMAT2 U2AF1 PRPF38B HDAC3 CCT4 SRP14 RPL8
SAE1 SCAP CCNA2 SNRPD2 PDCD2 ANKLE2 DBR1 WDR43 RPL3 DTL COPA MCM7 YKT6 PSMA5 SPC24 SYF2 TSR1 SUPT5H INTS11 GEMIN5 PMPCA MMS22L SF1 SRSF7 POLR3K
CPSF4 PSMA2 CDC5L TUBB POP5 SBDS NUP43 WBP11 BRF2 INTS9 UBL5 CIAO3 RPS6 UBTF DHDDS PSMG4 SF3A2 EIF3CL NAA50 KARS1 CHMP4B DYNC1H1 RPL24 DHX8 DUT
YARS2 FBL PRELID1 PSMD6 SNAPC5 PFDN2 PSMD13 KANSL3 PUF60 RPN1 EIF3G CDK7 NUP85 DTYMK COPS5 PRPF38A TTI2 ATP6V0C ELP5 RABGGTB RPLP2 CIAO1 PSMB6 TRAPPC3 PLK1
RPS16 YJU2 MED30 DDX55 CENPW TOP2A WDR77 RPL5 SMC4 TCP1 RRM1 SF3B4 PPA1 ARIH1 NUDT21 TMED7 POLE2 PDRG1 ATP6V1F MED11 ZBTB11 ZPR1 MED8 POLR2D RPS15A
PPP1R12A PCBP2 NELFB DAD1 NOP16 XRN2 CENPK RBM25 CDC23 URB1 PDCD11 TUBGCP2 SLC39A7 PSMC5 HSPA9 POLR2A RPLP0 VMA22 RRS1 DDX56 SNRPB BUB1B RRP12 DPAGT1 UBE2N
RNPC3 TPX2 RPS13 KIF18A ALG11 MTREX ECT2 CRCP ARMC7 POLD3 RBM8A MED1 UTP4 ISCU BIRC5 RUVBL2 SUPT6H RRM2 RPL10A RMP64 TRNT1 TARS1 NUF2 ALG2 RPA1
SUPV3L1 BUD23 CHAF1A TRRAP TINF2 CHMP2A EIF3A H3C15 GINS1 POLR1A ANAPC2 RPS9 NCBP2 ROMO1 MAD2L2 ADSL NEDD8 QARS1 WDR55 RACGAP1 ERH RPS12 TIMM10 CSNK2B SMC2
GTF2B SOD1 GGPS1 XAB2 RSL24D1 LSM7 MARS1 MIS18A ACTL6A EEF1A1 DDX42 DHPS NOL10 EIF3D PSMB2 HNRNPK NMT1 DNM2 SFPQ HNRNPM DCTN6 RPL18 WDR3 EIF1AD MCM2
NOP9 MCM5 RTCB HAUS5 MVK SNAPC2 SLU7 LONP1 RFC2 POLR2G PPP2CA GPN2 HSPE1 GSPT1 SYS1 MTBP ALDOA PABPN1 PRPF31 EXOSC6 SNAPC1 PCF11 SNW1 PTPN23 SF3B1
SENP6 CDK9 DHX15 EIF5 SON GTPBP4 ACTR2 NFS1 RAD9A TRAPPC4 SNRPG AFG2B DYNC1I2 RPL35 CPSF1 POLE IMP4 HNRNPH1 GPN3 LSM8 TOMM22 USP5 PWP2 RPL19 TONSL
SAP18 HEATR1 FNTB NARS1 RPAIN XPO1 KRI1 ZNHIT2 CLP1 SNF8 CDC20 CRNKL1 RPA3 DDX41 SNRNP25 RPS28 RPL14 ELP6 FEN1 PELO WDR75 NOP10 RPP40 EIF3B TFRC
TAF6 ELP3 CHERP SDE2 WDR7 SMC3 CDC7 PSMD1 POLR3F BYSL CWC22 EXOSC4 SOD2 UBR4 ATP6V1G1 CKAP5 CENPN EFTUD2 GTF3A PSMC3 COPS3 CHMP5 EIF4A1 NOL9 LETM1
LTO1 RPL27A PRIM1 SEPHS2 BRIX1 IK ATP6V1A RPL18A ELL CHEK1 PCBP1 TMA16 POLR2C SETD1A GTF2E1 RPS25 TOMM40 PSMD4 SRBD1 HSPD1 TRAPPC8 MDN1 CHORDC1 ATP6V0B PRPF6
PSMB5 HNRNPC RPS3 RPL17 SAP30BP NUP93 PSMA4 SLC7A6OS SF3A3 PELP1 YJU2B RPL26 PMF1 FMC1-LUC7L2 MMS19 SEC13 SEC61A1 WARS1 PPP2R1A AURKB RCC1 PMPCB NCAPD3 TTC27 FAM86B1
NUP88 CDIPT NIFK DDX47 NRDE2 NOC3L METTL16 RPS17 NAA15 DPH3 PPP6C NDOR1 MTOR LYRM4 UBE2M PSMB7 PRC1 PREB ARL2 KCMF1 NDC80 WDR1 CTCF NSF TAMM41
HAUS6 COPS4 RPA2 RPL36 TAF7 MAT2A CDC6 COPZ1 IMP3 GNL2 ABCE1 SRP54 CPSF2 CCDC86 SCFD1 RPN2 CIAO2B MRPL21 PRMT5 NRBP1 VARS1 UFD1 CNOT3 SREBF1 RSL1D1
EIF2B3 PIK3C3 HARS1 WNK1 TICAM2 NOP58 ARCN1 RPS14 NMD3 TOP3A PAXBP1 COPS8 NOP56 HYOU1 ISY1 MIS18BP1 AFG3L2 SPC25 HINFP NOP2 NHP2 HSD17B12 ACTR6 DHX33 RPAP1
EIF3I NOC4L RAE1 GPS1 SNRNP27 PAK1IP1 RPS8 RBBP4 CCNH PPP1R8 PTPA RPL7A MRTO4 HYPK SNRPC SMN2 RPS24 DCTN5 TARDBP U2AF2 SF3B2 CSTF1 SNRNP35 SNRNP70 GSTT2B
THAP1 RFT1 UBE2I DDB1 DARS1 STX5 KRR1 TRPM7 RPS19 EIF3M RABGGTA TEN1 RBM39 PES1 AHCY TUBA1C SRFBP1 PSMC6 SF3B3 PAM16 SMNDC1 WDR12 SRSF3 SART3 PKMYT1
ZNHIT3 MCM3AP KIN KIF23 CDCA5 COPE RPL7 RPL32 RNMT RPS27A NVL ANAPC4 SNU13 RPL6 GMPS CMTR1 MAU2 GNL3 TANGO6 PHB1 TSG101 CFAP298 GEMIN6 CTNNBL1 SSRP1
TXN SNAPC3 TRAIP ACTB IPO7 CAPZB NCBP1 RBM17 SNRPB2 PRMT1 CENPA MED4 DDX11 PTPMT1 SPOUT1 NAPG TUT1 PSMG1 ATP6V1E1 CHCHD4 HNRNPU GTF2H4 GRB2 KATNB1 LSM3
INTS3 FCF1 NOTCH2NLA DDX27 POLR2K H2BC11 BMS1 EIF3E CACTIN RRN3 CYC1 BCL2L1 RGPD6 SBNO1 DDX54 NUS1 NOP14 MARS2 CENATAC NPLOC4 PSMD3 ENO1 KTI12 NAE1 MED17
UPF1 DMAP1 DDX24 MED6 THOC7 PPAN CARS1 POLR1E TAF1C CDC40 RPL23A NUP214 TUBGCP5 FBXO5 INTS4 RFC5 EIF2B2 NAT10 UMPS SUPT16H RPL38 WDR73 RPP30 ZNF816-ZNF321P FOXD4
GNB1L ILF2 VPS41 DDX23 DDX21 CRKL CCT2 WDR5 TTI1 CNOT9 CPSF6 SLC7A5 EBNA1BP2 NUTF2 ANKRD20A2P SDHD OR11H1 WDR74 JAZF1 DSN1 RBM19 GGTLC2 TNPO3 USP36 C19orf53
VHL CEP131 PGS1 PKM ESF1 EXOSC2 RAD17 ESS2 RPS15 CHD4 ANAPC1 MRPL45 GRPEL1 RBM48 MRPL33 AP2S1 DDX10 EIF5A EIF2B1 GPN1 MFAP1 SMG1 NOL6 NCAPH NCOA4
RPL13 RPP14 TBCB HAUS3 MOCS3 DNAAF10 NHLRC2 NAPA DNAJC11 ZNG1B RPL31 RPS3A ARL4D DHODH SIN3A POLR1B RAB6A TUBG1 RIOK2 HIRA ZMAT5 EIF4A3 RAD51D CMPK1 STX18
EP400 MRPL10 IPO9 BOP1 NOB1 RBM14 NSA2 TRAPPC1 SASS6 TSLIG3B VPS33A HECTD1 DENR RAD21 BORA TBL3 TELO2 ECD RRP15 ORC6 SCD PYROXD1 NRF1 HSPA5 ATP2A2
PPP1R2 TACC3 RTF2 VPS28 POLR1F MCM6 TMED2 DNAJA3 TFAP2C POTEG TUBGCP4 NUDT4 MED22 NUP133 PFDN6 PRPF40A MRPS21 SEH1L PPP4C CEBPZ TTC1 MED9 AAMP METTL14 ZNF830
CAP1 UBC INTS5 RPS5 PROCA1 SEM1 ST20-MTHFS CDK11A SRSF1 COASY CPSF3 MRPL12 TRIM41 XRCC3 STAMBP NCAPG2 GINS4 RPL37A GBF1 SEC61G EWSR1 CWF19L2 RPS18 INCENP CDAN1
TPT1 PSMC1 NKAPD1 IARS1 MNAT1 POLR1H PGAM1 RPL15 EXOSC10 TERF1 IARS2 MRPL41 SNRNP40 RIC1 ZC3H8 ZBTB17 AFG2A CEP43 WDHD1 RPLP1 CDC37 RNF4 PSMG2 NUBP1 U2SURP
MPHOSPH10 INTS1 TSEN54 SGO1 TBCA USPL1 CTDP1 UTP20 LSG1 MICOS10 EEF1G MRPL49 RBBP8 RPE PWP1 SF3B6 ABCF1 RTRAF MED21 TPI1 EIF6 MRPS5 TAF5 UTP18 ANAPC13
EPRS1 TMEM258 POLR2F PNPT1 OIP5 NCAPD2 PPP1R7 H2BC13 VMP1 GOSR2 GJA3 NXF1 SHQ1 PRELID3B UXS1 MRPS11 CDH24 PPIL1 SNIP1 BDP1 PGD ILF3 KLC2 CFL1 UBA3
DOLK MRPS23 LSM6 ZNF217 PHB2 CCND1 TUBGCP3 TRAPPC11 GTF3C6 MRPL43 TBCC ALG1 MRPL36 TKT EXOSC3 WDR83 ACTR8 XRCC5 PABPC1 IPO13 ATF4 UFM1 PLRG1 KAT5 ANAPC5
CAD AQP7 MED26 MRPS16 ELP1 UBE2L3 IMPDH2 IPO11 VMA12 OR4F4 MRPL27 EIF4E UBE2D3 THOC5 ACO2 CIAPIN1 UBAP1 ZNF492 SMARCB1 SURF6 ATP6V1H MBTPS1 EEFSEC RTTN SPINT1
AHCTF1 SRSF11 PSMG3 RBAK-RBAKDN CNIH4 UTP3 TPR CDK4 EMC3 PSMD12 KAT8 URI1 UPF2 CCDC59 VPS18 UQCRH COG3 RNPS1 AURKA BRD4 CDK2 AKIRIN2 RAD51 DCTN3 THOC1
METTL17 MRPL14 ZNG1C SRRM1 ARGFX SERBP1 MRPL34 TOPBP1 POLA2 MRPL53 RPAP3 RPS2 EIF3F TICRR PPP1R15B EXOSC7 SNRPD3 RPL28 NLE1 SRP72 MRPL4 TYMS NUP98 DCTN2 NCAPH2
TTC4 PLK4 KRTAP4-2 CCNK CRLS1 SSU72 COQ2 RPTOR CSE1L C3orf38 BCLAF1 RPS23 CUL1 ICE2 PPIL4 UBA2 TXNL4B COPS2 TIMM44 PPP1R10 SLC9A3 GAPDH ARMC5 TIPIN EIF2B4
LRPPRC GARS1 NUCLEOLIN PDCD6IP ITGAV PFDN1 GRWD1 ING3 CDC42 DDX51 VARS2 FAM25G EMC7 ICE1 GTF2E2 SART1 METTL3 RIOK1 MRPL35 PI4KA TLN1 KCTD10 PRPF3 ZNF407 ALG14
COA6 PYM1 BCS1L CUL2 THOC3 CINP COA7 TIPRL NSMCE3 HGS ZBTB35 NFRKB KRTAP5-7 BARD1 ALYREF INTS13 PRPF4 XPO5 RFK PHAX CCT8 SUGP1 URM1 ACIN1 UBA5
PCID2 DRG1 POLR2H TP53RK NOLC1 VIRMA ANKRD17 INTS10 DDX46 H2BC4 WDR46 MRPL39 KRABD5 RANGAP1 MSTO1 RPAP2 SNAPC4 NR2C2AP CNOT1 729574 NAA25 RBBP5 ZNF511 GMPPB GSDMA
CTR9 ZNF559 AK6 RBBP6 RMI1 TMSB10 STRAP NDUFS5 LINC03124 MYBBP1A BANP PLA2G10 MTRNR2L8 SRCAP AQR PTCD3 PDAP1 MRPL15 AP2M1 KANSL2 PDCD7 MOG EIF3H GINS3 TTF2
RBMXL1 COQ4 AGAP6 PSMD2 MYBL2 DIS3 HAUS4 PSMD11 MCM4 USP8 BAP1 EAF1 IFITM3 DHX36 PPIE MIEN1 EIF2B5 SACM1L GOLGA8K GCN1 POLR3E TOE1 MRPL57 BRCA2 NOM1
SLC25A3 NUP62 UQCC1 CCNL1 INS SYMPK DHFR AMD1 TOMM20 MED7 VEZT LRRC37A3 FIP1L1 LSM4 INTS15 SKP1 FDXR CCNB1 AATF RBM28 NCKAP1 ILK EFL1 PFAS TUBGCP6
MRPL16 USP7 DDX18 NSMCE1 ZNF207 DNAJC8 PSMB1 FNBP4 BUD13 EAPP ANAPC15 SEPSECS MAGOH DHX16 CDT1 MED18 BIRC6 TGS1 SMARCE1 TCERG1 MST1 SEC62 ELAC2 TUBA1B INTS7
DDX20 RRP7A TUBA1A LTV1 DDX1 NFYC RPL36AL SUMO2 MRPS35 DR1 SYNPO2L HOXD13 MTPAP SDHC SYT15 UQCRFS1 MRPS10 RPF1 RPS21 LCE1C RABIF METAP2 EIF3L CCDC43 MYO1H
LRRC37B ATL2 NUP160 ERCC2 FITM2 LAMTOR4 SDHAF2 TARS2 GTF2A2 GTF2H2C TIMM13 THG1L UIMC1 SRPRA MEPCE PMVK NUP205 PFN1 RHOQ RPF2 BRF1 MVD EMC1 CHCHD1 MCMBP
EEF2KMT ATIC PRRC2A CNN2 CCT5 BANF1 GLMN HARS2 FARSA ELMO2 H3C13 SMG6 SNUPN SRF MRPL18 NBPF3 WTAP CYCS SRSF10 SPDL1 GET3 TAF8 ANLN PSTK TFIP11
SKA3 STARD7 NDUFB6 SDHB TFAM EXOSC1 EPN3 RPUSD4 EXOC8 NPEPPS GET1 OLFML3 C9orf78 YAE1 NBAS SKIC8 CTU2 CHMP1A TSEN2 TBCD BLTP2 HJURP DBF4 ADAT2 PPME1
HNRNPUL2 EXOC7 LCMT1 CSNK1A1 POLD1 RPSA DDX6 UROD TSPYL5 INTS2 ARGLU1 SLBP CHMP7 CHMP3 PC CCAR1 SEC63 RPL41 PTK2 SPRTN VPS13D INTS6 SARNP STRIP1 TERF2
TIMM23 KCNK4 NUDC BRCA1 TMX2 RUMY2 RGP1 SKP2 RPS27 COG1 RARS2 SPTLC1 H2BC6 AGAP5 CRACD PPIA VPS51 CSH2 UQCRC1 PPP2R3C ADSS2 ACTR10 QRICH1 PPP4R2 EXOSC5
RBX1 SLC2A1 PSME1 NAA35 SRP68 NPAT GPR61 TBL1XR1 SRRT ZNF574 USP19 THAP12 ARMC6 MRGBP OGDH FPGS YEATS2 MAD2L1 SLC3A2 GFPT1 DPPA5 UTP11 RSAD1 C1D DCLRE1B
HSF1 ATP6V1D COG4 POLR3C HNRNPL CENPT MRPL32 NDUFAF3 YY1 ASF1B GPX4 H2AZ1 CRIPTO POLR3D RINT1 DIMT1 VPS35 GTF2F2 RANBP3 GTF2A1 MARCKS CFLAR AKR7A3 SRP19 NELFA
THAP11 PSMC4 METAP1 H3-3A IFITM2 COX7C USP39 RPL7L1 GSDMB SIGLEC14 STAT5A MSL1 EXOSC9 TNPO1 FOXD4L6 SMC6 YPEL1 XRCC2 PAF1 FAF2 GATAD2A HSPA14 MRPL55 TSC22D2 CWC25
NFYB WBP1L NPM1 CDC73 ZNF468 EIF4B NDUFB4 TSFM CAMLG MED28 LAMTOR2 NAA20 ATP5F1B EPOP CACNB3 CCNB1IP1 ABCD4 NPIPA1 UCHL5 RPS19BP1 NDUFAF8 BUB1 GTF3C2 RPIA KRT8
STIMATE-MUSTN1 ADRM1 NUP155 RNF168 PRKRIP1 RNF20 LST1 CTPS1 PPP1R14B NUP107 MRPS31 COX15 LSM5 ZNF253 TRIM49C MRPL54 CSTF3 COX6C BTBD9 PAICS GMNN DHX35 YEATS4 TTK UBE2O
PPP1R11 MRPL51 GEMIN4 KIF14 WDR83OS NMNAT1 RNF40 TPRKB CCT6A NPB GOLGA6L1 LYZL4 URB2 PARS2 KDM8 PTPN11 TIPARP GFER ACTR1A TRIP13 UBE4B HLA-C PPP1R3E SEZ6 PPA2
TBCE HMGB1 ZCRB1 NOP53 PPARGC1B OR4K1 OR4N2 CENPH KHDC4 CCT7 TSSK4 TSEN34 GAK PCED1B EPC2 ZNF317 COG2 ORC1 RPL34 PFDN5 USP10 NDUFA2 TOR2A PPAN-P2RY11 WDR24
VPS37C NOL11 RAC1 ATRIP STON1-GTF2A1L ITGB7 PDCD6 NASP TMEM240 RBM4 DDOST ELP2 RCL1 HOXC10 TUBB8 WDR70 SUCO LTB4R2 ZFP69B PLEKHM2 YPEL5 LTB4R HS6ST1 DDX5 NDUFA11
CAND1 ATP5MF MMACHC EIF4G2 NOL8 PDE4DIP MYBPHL MYL9 WBP4 CYS1 TROAP PPP1CA PTAR1 TREML2 C19orf38 NSMCE2 SPCS3 SMIM7 ZPBP2 CENPE NDUFB9 BCAS2 MRPS26 RNF14 SDHA
ARPC3 HSCB EXT1 RAD51C RNH1 OR1D2 ITGA4 ZNRD2 RBM18 EXOC3 HEMK2 KRT17 OTOP1 UTP23 LIMS1 RAB11A TPPP OR2T5 PRORP EEF1B2 RAB10 PALM2AKAP2 FBXW11 TIMM9 GGT1
MRPS14 CENPX MRPL1 DNM1L UNC50 FOXO1 MCRS1 BRAT1 NOL7 CUL7 MAPRE1 MYH9 TUSC2 NBPF15 KIF20B TXNRD1 ALG1L1P TAF2 MRPL24 NDC1 DPM2 OR5K2 EIF4G1 CENPC GPR137
UQCRC2 FXN KRT10 HAUS8 VPS36 UQCC2 GALP ZNF254 CEP68 GLE1 C19orf25 ZC3H18 AASDHPPT POP7 LARP4 TAF1A FOXM1 HMGCR KLHL11 PPAT PXN TIMM29 GTF2H3 GALK1 PPCDC
TADA2A HES5 TCOF1 SRP9 ZNF676 TM9SF2 CFDP1 WAC TESK1 NUDCD3 CWF19L1 CEP97 ADNP REXO2 CTNND1 ARPC4 SSH2 NDUFA5 BCL2L2 FAM32A MRPS24 GPAT2 LENG8 FNTA FBLIM1
DDX59 ZNF236 H2AC20 INTS8 TADA3 RBM5 RNF8 SIGMAR1 RPS7 MYLIP BNIP1 PGLS LOC7795 NSD1 H2AC8 COX5B COXFA4L2 ZNF133 COL11A2 ARRB1 LSM12 INTS14 IPPK DPH6 PTP4A1
ISG20L2 MRPL17 MRE11 TFDP1 ZNF442 MICOS13 DCTN4 UBE2H ANKRD54 GGNBP2 PIK3CA ANKRD11 MIS12 ARHGEF7 COX17 BCAR1 POLD2 CREB3 PI4KB PRKRA CEP85 WASHC3 FBXO47 ZW10 MLST8
ANAPC10 RBM42 RAB18 TRAF4 IFT70A ATR BORCS8 LSM11 TEX10 AHCYL1 NOPCHAP1 TAF1B TEDC1 NSL1 CFAP20 STN1 NEUROG3 POGZ PHF12 RTKN NOC2L TOP1 SERINC4 ARF4 SPCS2
POLQ NOL12 NDUFS3 ZNF687 MRPL13 FDPS PTCD1 ERAL1 WASHC5 C1QBP PEX26 HMGCS1 WDR25 TAPT1 FTSJ3 PPP1CB SOX10 CXXC1 CCS RAC3 ABHD11 DLX3 RAB7A PGPEP1 ADD2
EP300 PTDSS1

Screen: Cell-essential genes in HCC1954
To identify gene hits at an FDR < 0.05, ORCS estimated FDRs for the CERES Avana dataset using customized gold-standard positive and negative sets of genes. The custom positive set included genes essential in at least 90% of cell lines in both the CERES Avana dataset (PMID:29083409) and the 10 lines included in Bertomeu et al. (PMID:29038160). The custom negative set included genes essential in zero cell lines from one of the two datasets and in <=10% of the other dataset.
Cells: HCC1954 (Breast Cancer Cell Line)
Setup: Timecourse, 21 Days
Phenotype: cell proliferation
